# LJP005 HT29 24H-foretinib-10

Organism: Homo sapiens
Source: Enrichr library LINCS L1000 Chem Pert
Set type: genes differentially expressed after treatment with a drug or compound
Resource: https://clue.io/

Up-regulated or higher (203):
ST13, ARMCX1, STXBP1, CDK19, PROM1, QPRT, HERPUD1, H2AC6, CCNG2, WDR19, GOLPH3L, AARS1, MTSS1, WDR45, BAZ2B, F13A1, HSD17B11, WDTC1, RPS4Y1, SLC30A1, TPP1, HDAC6, MFAP5, RRAGD, FOXO4,
ELF1, PHGDH, SELENBP1, BCL6, MTMR11, CHAC1, ATF4, PDCD4, KIF5C, MAGED2, TTC3, WFDC2, RAB13, PSMB8, VAT1, CFB, NEU1, FKBP1B, MVP, ZNF277, DNAJB2, C14orf132, SST, PRSS8, SULT1A1,
MARCHF8, PRUNE2, SNHG32, GULP1, FGFR2, HECA, SOX4, H2BC5, DDIT3, ALDOC, ARMCX3, RAB9A, RABGAP1L, WBP1L, GPM6B, TFF3, INSIG1, SELENOP, COL11A1, GBP2, TMEM59, ADH1C, RB1CC1, SLC35E2B, IFITM1,
TRIM2, TSC22D3, SULT1A2, SSR4, SYBU, ZCCHC14, FXYD3, DNAJB9, CAMLG, FAXDC2, TMC5, CBS, CCPG1, FCGBP, MT1F, OPTN, SCD, ORAI3, HMGCS1, SI, IFIH1, YPEL5, WIPI1, BDH2, N4BP2L2,
NCK2, NEAT1, SH3BGRL, PLEKHB1, HSPA2, CALCOCO1, GNA15, TOX, SAT1, IDH1, H2AC25, PCK1, KDM3A, PLEKHA5, HBP1, SOS2, GSN, PAN2, MGST3, MSMO1, GPR137B, NUPR1, DNAJC12, RAB17, KLHL24,
HLA-E, LOC728855, EFHC1, PJA2, PBXIP1, ST6GALNAC2, CBLB, HOOK2, GABRP, HMGCR, RARRES1, CDKN1C, NAV2, NPC2, ZNF292, SH3YL1, RSRP1, SYNE2, MME, SYF2, RAB4A, MARF1, DDIT4, CCNB1IP1, GLUL,
FDFT1, RNF5, LZTFL1, TUBA1A, CDKN1A, EFNA1, ANKRD10, GABARAP, GABARAPL2, IDS, CCNG1, DECR1, ZKSCAN1, ACKR3, IRS2, PYCARD, PHYH, ABCA5, DDAH2, MXI1, ACSF2, GRAMD1C, SHANK2, MLPH, CFDP1,
PLPP3, RPL31, SCGB2A1, CLCA1, HMOX1, LAMP2, MT1X, ERBB3, NMRK1, N4BP2L1, MAFB, ATP9A, MYO1D, TNFSF10, VPS13C, PROS1, PINK1, SCNN1A, RRAGC, CTDSP2, DDX17, BTG1, PIK3IP1, IGBP1, TRAK2,
BNIP3L, PBLD, MEIS1

Down-regulated or lower (183):
PCNA, NCAPG2, C1QBP, LDHB, EXOSC2, NR2F1, MYC, TIPIN, TK1, UCHL5, XIST, SNRPD1, SRM, TSPAN4, FANCI, GINS2, MCM3, RRP7A, RRM1, RFC2, SNRPF, CTNNAL1, CEP55, HOPX, FOSL1,
MCM2, CHEK1, UBE2S, ATF5, ID1, CENPU, GINS1, EMG1, TUBB4B, TRAP1, TRIP13, BOP1, POLE2, MCM4, CCDC86, EREG, LOXL1, NOP56, BIRC5, CDC25A, GAL, EIF4E, IPO4, PTGS2, PBK,
EIF5A, SFN, SLC35F2, ENC1, MAD2L1, IER3, UBE2C, SUV39H1, MYCBP, NOP16, TMPO, ASF1B, DDX21, NME4, LRP8, COTL1, PHLDA1, BYSL, YRDC, S100A9, BRIX1, PPARG, SEH1L, AMD1, MRPL12,
POLR3K, NOLC1, GINS3, MCM6, DTL, CAVIN1, PAICS, NUP155, CDK1, EXO1, NME1, POLD2, MRTO4, SNRNP25, LMNB1, LMNB2, PHLDA2, PCLAF, AREG, MCM5, SKP2, PFKP, DKC1, IPO5, TPSAB1,
SNRPB, COCH, RRM2, MCM10, SYNCRIP, TNFRSF21, MRPL3, MYBL2, ABCE1, RUVBL1, PNP, PPAT, ATAD2, NCAPG, CHAF1A, HPRT1, PPIF, RFC3, CCNA2, H2AX, VRK1, SRSF3, HNRNPAB, MTCL1, UBE2N,
TUBG1, PRPF4, PA2G4, EIF1AX, FEN1, COL1A2, CDC6, UMPS, PDSS1, NHP2, ODC1, NUP210, CDC45, TXN, RRP15, MAP7, DPH2, SLC16A3, DSCC1, RRS1, RFC5, DLC1, NCAPD3, RANBP1, SMC2,
CTPS1, PRMT1, CSE1L, KRT13, TFRC, AGPAT5, MELK, CDC42, RAD51, PSME3, PUM3, POLE3, NAA15, TSR1, IFRD2, OIP5, ZWINT, DNAJC9, HSPA8, SIGMAR1, PSMD12, POLD1, MCM7, ANP32E, GATAD2A,
GPRC5A, TYMS, DKK1, DUSP6, LSM6, FABP5, SHCBP1, DHFR
